CPC014 HT29 6H-p0030-10.0
Homo sapiens, Enrichr library LINCS L1000 Chem Pert

Set type: genes differentially expressed after treatment with a drug or compound
Resource: https://clue.io/

Up-regulated or higher (42):
RITA1, CCDC144A, GAPDH, CCR3, CASKIN2, DICER1, AKAP8L, CENPC, STIMATE, RFX1, HSPH1, C6orf62, BSPRY, TMEM258, SNCA, PLS1, DYNC2LI1, UBE2L6, CRK, POLG2, CNGB3, HSP90B1, RPL39L, ZNF586, PHGDH,
IGHM, KLHL21, NREP, FASTKD1, CHAF1B, APOE, CEACAM5, ANKRD36BP2, CDHR1, MPC2, EML3, GNAQ, LBR, BIRC3, CCDC25, LHX1, EPN2

Down-regulated or lower (32):
- ABCA6 (ATP binding cassette subfamily A member 6)
- AHCYL2 (adenosylhomocysteinase like 2)
- ALX3 (ALX homeobox 3)
- AMDHD2 (amidohydrolase domain containing 2)
- ASMT (acetylserotonin O-methyltransferase)
- ATP2B1 (ATPase plasma membrane Ca2+ transporting 1)
- BBIP1 (BBSome interacting protein 1)
- BHLHE40 (basic helix-loop-helix family member e40)
- BTBD3 (BTB domain containing 3)
- BZW1 (basic leucine zipper and W2 domains 1)
- CA4 (carbonic anhydrase 4)
- CARMIL1 (capping protein regulator and myosin 1 linker 1)
- DDIT4 (DNA damage inducible transcript 4)
- DICER1 (dicer 1, ribonuclease III)
- DR1 (down-regulator of transcription 1)
- DYRK1B (dual specificity tyrosine phosphorylation regulated kinase 1B)
- EFCAB11 (EF-hand calcium binding domain 11)
- EPAS1 (endothelial PAS domain protein 1)
- EPHA3 (EPH receptor A3)
- GFAP (glial fibrillary acidic protein)
- H2BC8 (H2B clustered histone 8)
- HDAC6 (histone deacetylase 6)
- ID4 (inhibitor of DNA binding 4)
- IFNA14 (interferon alpha 14)
- LDAH (lipid droplet associated hydrolase)
- NCAPD3 (non-SMC condensin II complex subunit D3)
- NOS3 (nitric oxide synthase 3)
- NOVA2 (NOVA alternative splicing regulator 2)
- NPR2 (natriuretic peptide receptor 2)
- PPP6R1 (protein phosphatase 6 regulatory subunit 1)
- SMNDC1 (survival motor neuron domain containing 1)
- UBE3C (ubiquitin protein ligase E3C)
